CHEMBL1348080
Homo sapiens, Harmonizome dataset DeepCoverMOA Drug Mechanisms of Action

Link: https://pubchem.ncbi.nlm.nih.gov/compound/2971453
Set type: drug perturbation
Association: gene-small molecule associations by differential expression of gene following small molecule perturbation
Measurement: protein expression by mass spectrometry

High expression (100):
TMEM222 SLC25A39 ANKRD24 TMTC2 METTL26 SPIN4 PPP2R2D CCDC138 MEGF6 RCAN1 HERC3 ZNF2 ZNF175 R3HDM4 SGCE GPATCH3 YBX3 SMARCC2 ZXDB ASAP3 MACIR NDRG2 ARHGEF35 ZNF107 COQ4
SS18 DENND3 NAGS SOX13 ARL13B CAPRIN2 NFKBIA PTMA C1orf226 ATG10 MED28 LSM5 ZNF22 SMAP1 SLC35F3 ZNF496 RAPGEF2 TTLL7 SPC24 GGACT CCNDBP1 SEZ6L2 ANKRD20A4P GFOD1 CHCHD4
VIM ARL4C ZNF320 CASZ1 HAUS7 FGB TGFB1I1 CCDC9B ARFGEF3 UBE2L6 TBC1D32 PLEKHG6 PPP1R2B BBS1 KLHL5 GON7 SMAD3 ZKSCAN3 MGMT YIF1A AOC1 HOXA7 ST6GAL1 DIABLO RND3
FANCC ZKSCAN4 LYRM7 SCLT1 GIN1 ZNF335 COMMD5 CXXC5 C15orf40 H2AC18 TSTD1 CSTPP1 ISL2 NDEL1 PAIP2 RASSF3 CDK14 CACNA1E JUN CADPS FASTK AAMDC B2M B4GALT3 AASS

Low expression (100):
AZGP1, PIP, PPP1R14C, SMIM19, FBF1, ANKRD36, GEM, KMT2C, OTC, MLH3, ATP8B1, PPARD, FBXW8, PRR3, FSTL1, TMEM64, DTD2, SYT17, BOK, COL1A1, PLXND1, EWSR1, ENOX2, CD82, TLCD4,
CLN8, CPE, ATP6V1E2, ARHGEF40, MAP3K20, ZNF775, CNKSR1, ZNF771, TSPAN31, GTF2A2, RPGR, TMEM175, HOXA9, VWA1, RIOX1, QPCTL, E2F2, AP1S2, TNKS2, NR4A2, F13A1, CPTP, ZNF436, PUM2, SNTB1,
TPM4, PEX1, ZNF669, ZNF691, ELL3, ARG2, PITX2, TMEM184B, AGTPBP1, TANC2, MSX2, PROSER3, NR4A1, TMEM97, SDF2, LCP1, ARID3B, AMN1, TACSTD2, ZNF587, DNAH1, ARHGEF4, GPANK1, PLXNB1, SIGMAR1,
RFT1, PAQR7, BBS2, CHCHD1, TMEM200A, C2CD4C, KLF2, NFE2L3, PPFIBP1, TSPAN15, SATB2, ZSCAN25, RHBDD2, JAGN1, PPIE, MAGEA2, HYAL2, LIME1, PLEKHM1, AP4M1, TOMM40L, CALB2, ARHGEF39, C6orf136, BNIP2
